Gene set: LJP005 PC3 24H-pelitinib-10
Species: Homo sapiens
Database: Enrichr library LINCS L1000 Chem Pert
Set type: genes differentially expressed after treatment with a drug or compound
Resource: https://clue.io/

Up-regulated or higher (45):
- CXCL12 (C-X-C motif chemokine ligand 12)
- ATF4 (activating transcription factor 4)
- TENT5A (terminal nucleotidyltransferase 5A)
- CITED2 (Cbp/p300 interacting transactivator with ED-rich tail 2)
- HOXC6 (homeobox C6)
- ANGPT1 (angiopoietin 1)
- JUN (Jun proto-oncogene, AP-1 transcription factor subunit)
- PLK2 (polo like kinase 2)
- CA2 (carbonic anhydrase 2)
- CRYAB (crystallin alpha B)
- FGF13 (fibroblast growth factor 13)
- SLC39A8 (solute carrier family 39 member 8)
- MFAP3L (microfibril associated protein 3 like)
- PCSK1 (proprotein convertase subtilisin/kexin type 1)
- ENPP1 (ectonucleotide pyrophosphatase/phosphodiesterase 1)
- ATP6V1D (ATPase H+ transporting V1 subunit D)
- DLC1 (DLC1 Rho GTPase activating protein)
- DCLK1 (doublecortin like kinase 1)
- ID1 (inhibitor of DNA binding 1)
- MAP7 (microtubule associated protein 7)
- QPCT (glutaminyl-peptide cyclotransferase)
- RRAGD (Ras related GTP binding D)
- PLPP3 (phospholipid phosphatase 3)
- ZDHHC6 (zDHHC palmitoyltransferase 6)
- IFRD1 (interferon related developmental regulator 1)
- GATM (glycine amidinotransferase)
- PRKACB (protein kinase cAMP-activated catalytic subunit beta)
- AURKA (aurora kinase A)
- XPOT (exportin for tRNA)
- DDAH1 (dimethylarginine dimethylaminohydrolase 1)
- PMAIP1 (phorbol-12-myristate-13-acetate-induced protein 1)
- RHOBTB3 (Rho related BTB domain containing 3)
- DDIT4 (DNA damage inducible transcript 4)
- HSPB8 (heat shock protein family B (small) member 8)
- SNHG14 (small nucleolar RNA host gene 14)
- CDC42 (cell division cycle 42)
- IMPA2 (inositol monophosphatase 2)
- MAGEA3 (MAGE family member A3)
- DKK1 (dickkopf Wnt signaling pathway inhibitor 1)
- H2BC12 (H2B clustered histone 12)
- ASNS (asparagine synthetase (glutamine-hydrolyzing))
- PDZK1 (PDZ domain containing 1)
- COBL (cordon-bleu WH2 repeat protein)
- MAGEA6 (MAGE family member A6)
- HMOX1 (heme oxygenase 1)

Down-regulated or lower (65):
- ARID5B (AT-rich interaction domain 5B)
- TACSTD2 (tumor associated calcium signal transducer 2)
- PI3 (peptidase inhibitor 3)
- DSP (desmoplakin)
- PRKCH (protein kinase C eta)
- CLIC5 (CLIC family member 5)
- FXYD3 (FXYD domain containing ion transport regulator 3)
- DTX4 (deltex E3 ubiquitin ligase 4)
- CRYBG1 (crystallin beta-gamma domain containing 1)
- TNFSF10 (TNF superfamily member 10)
- DUSP4 (dual specificity phosphatase 4)
- DKK3 (dickkopf Wnt signaling pathway inhibitor 3)
- TXNDC9 (thioredoxin domain containing 9)
- MXRA5 (matrix remodeling associated 5)
- FILIP1L (filamin A interacting protein 1 like)
- S100A14 (S100 calcium binding protein A14)
- HES1 (hes family bHLH transcription factor 1)
- TAGLN2 (transgelin 2)
- IFI16 (interferon gamma inducible protein 16)
- FIS1 (fission, mitochondrial 1)
- CYP1B1 (cytochrome P450 family 1 subfamily B member 1)
- TM4SF1 (transmembrane 4 L six family member 1)
- CLCA2 (chloride channel accessory 2)
- CEACAM6 (CEA cell adhesion molecule 6)
- CYP4B1 (cytochrome P450 family 4 subfamily B member 1)
- IL1A (interleukin 1 alpha)
- GPRC5A (G protein-coupled receptor class C group 5 member A)
- ETV1 (ETS variant transcription factor 1)
- UCP2 (uncoupling protein 2)
- SPARC (secreted protein acidic and cysteine rich)
- PSD3 (pleckstrin and Sec7 domain containing 3)
- KCTD12 (potassium channel tetramerization domain containing 12)
- PHLDA2 (pleckstrin homology like domain family A member 2)
- WNT5A (Wnt family member 5A)
- KRT18 (keratin 18)
- CSTA (cystatin A)
- HMGA2 (high mobility group AT-hook 2)
- WFDC2 (WAP four-disulfide core domain 2)
- CRIP1 (cysteine rich protein 1)
- SOX11 (SRY-box transcription factor 11)
- CCNE2 (cyclin E2)
- MSLN (mesothelin)
- SYBU (syntabulin)
- KRT17 (keratin 17)
- GBP1 (guanylate binding protein 1)
- MMP1 (matrix metallopeptidase 1)
- LAMB3 (laminin subunit beta 3)
- IL1B (interleukin 1 beta)
- BHLHE41 (basic helix-loop-helix family member e41)
- CAMK2N1 (calcium/calmodulin dependent protein kinase II inhibitor 1)
- DHCR24 (24-dehydrocholesterol reductase)
- METRN (meteorin, glial cell differentiation regulator)
- PLAUR (plasminogen activator, urokinase receptor)
- LGALS3 (galectin 3)
- VAV3 (vav guanine nucleotide exchange factor 3)
- S100A8 (S100 calcium binding protein A8)
- TCIM (transcriptional and immune response regulator)
- S100A9 (S100 calcium binding protein A9)
- IL1RN (interleukin 1 receptor antagonist)
- LAMC2 (laminin subunit gamma 2)
- ADIRF (adipogenesis regulatory factor)
- ALOX5 (arachidonate 5-lipoxygenase)
- FBP1 (fructose-bisphosphatase 1)
- EMP1 (epithelial membrane protein 1)
- NT5DC2 (5'-nucleotidase domain containing 2)
